PRDM6
Homo sapiens, CM4AI KOLF21J CRISPRi Gene Perturbation Atlas, Harmonizome

Up-regulated genes (230):
ABCB11 ACADL ADGB AGER AMER2 ANGPTL5 APBB1IP AQP7 ARHGEF28 ASB15 ASNSD1 ASPA ATP5MC3 AVPR1A BANF2 BDKRB1 BDKRB2 BPIFC BSX BZW2 C10orf67 C13orf46 C1orf185 C1QTNF8 C3AR1
C7 CBY2 CCDC80 CCDC93 CDH5 CEACAM8 CES4A CFP CHRD CHRNB3 CLCNKB CLDN34 CMPK2 CMTM5 COL15A1 COLEC10 CRKL CRYGD CSNK2A2IP CTXND2 CYCS CYP2C18 CYP4F12 DDB2 DDX53
DHH DIMT1 DKK1 DNAJC5B EBLN1 EDC3 EGR2 ELF5 EMCN ERFL ERICH6B EYA4 FAM131A FETUB FFAR4 FGF14 FGL2 FSAF1 GAB2 GALNT9 GALT GCOM1 GJA10 GJB5 GOLGA8J
GOLGA8T GP2 GPD1 GPR6 GPR85 GRM6 GSN GSTA2 GSTT2 H1-8 H2BC1 H3C2 HES1 HMGB4 HMX1 HOXC13 HPN IGFL2 IQCJ ITK JAK2 KAZALD1 KCNK9 KCNN4 KIF26B
KLHL28 KLHL31 KLHL41 KLK2 LCN10 LGALS2 LINC02798 LMOD3 LMTK1 LY96 LYVE1 MAGEB3 MAP3K19 MEIOSIN MICAL1 MISP MTMR9 MTUS2 MUC22 MUC6 MUTYH MYL9 MYO16 MYOC MYOCOS
NDRG3 NDUFC2 NEU4 NFATC2IP NFE2 NKPD1 NOBOX NOX1 NOX4 NOXRED1 NPAP1 NT5C1B NXPE1 NYX OPN5 OR5P3 OTC PABPC1L2A PAFAH1B2 PDXP PEAR1 PIK3C2B PLPP5 PPBP PRSS33
PRSS53 PSKH2 PTGDR PTH1R PWP1 PXT1 RAB9A RBBP8NL RBM44 REN REXO2 RGS11 RGS8 RHCG RLIM RNF227 SAP25 SASH3 SAXO5 SCRT1 SEC24C SERPINA6 SH2D1B SHCBP1 SLC22A9
SLC25A31 SLC2A5 SLC39A4 SLC6A2 SLC6A3 SLC6A4 SLFN13 SMC1B SOX14 SPATA22 SPATA31G1 SPATA31H1 SPATA46 SPINK9 SPRN SPRR1B SPX SRCAP SRD5A2 STAM2 SUPV3L1 SYAP1 SYNC TBC1D28 TBC1D3C
TBC1D3I TBPL2 TBXT TDRD6 TEX26 TEX53 TGM1 TMEM106A TMEM119 TMEM270 TMPRSS12 TREH TRPV3 TSSK4 TTLL9 TXNDC8 UGGT1 UNC5C USH1G USP26 USP39 VAMP2 VIT VMO1 YBEY
ZC3H12D ZIC4 ZNF497 ZNG1F ZPLD1
